Organism: Homo sapiens
Source: Enrichr library LINCS L1000 Chem Pert
Set type: genes differentially expressed after treatment with a drug or compound
Resource: https://clue.io/

Up-regulated or higher (70):
KCNA2, DICER1, NOS3, KCNK5, ITGA2B, DCPS, SFI1, ADH5, CHM, C6orf62, ATP11A, ENDOU, HTR5A, MELK, ACSF2, ARHGAP35, JPT2, PPP2R5B, CAPG, BARX1, AQP1, HYAL4, VPS26C, YTHDF2, XRCC4,
HEMK1, VAV3, CARMIL1, NFATC3, ARL6IP1, ARHGEF15, C5, CCDC40, CTRB2, ITGB4, ANK1, MCM3, PPP2R5D, DCP1A, EMC7, CRTC3, IGHM, ALDH18A1, NPR2, PLXNA1, SMC1A, EN1, PTK2B, RRAGA, GAR1,
CYTH1, APOE, GGCX, APEH, RFPL2, TM4SF1, ATP2B2, ACTL7A, CLDN7, CCDC33, CLCNKB, HSPG2, NABP1, HSPH1, CASP8, CORO1A, AAK1, HOMER2, CRY2, PHKB

Down-regulated or lower (27):
EPHA3, FAHD2A, GOLGA7, EIF4G1, OXCT1, FOXG1, CCNC, DAXX, SLC5A6, DDAH1, CD47, EIF3M, COLGALT2, KLHDC8A, PDE4DIP, DBI, CD84, IGFALS, EI24, PRR7, ATP6V0E1, AP3D1, PGM5, TMCO1, COPB2,
RADX, STAT5B

Set: CPC007 PC3 6H-stock1s-53863-10.0
